Set: Up-regulated Genes In ESC Vs iPSCs GSE85347
Species: Mus musculus
Database: Enrichr library HDSigDB Mouse 2021
Study: GSE85347
Set type: gene signatures collected for Huntington's disease research
Resource: https://www.hdinhd.org/

Genes (545):
Abat, Abca3, Abcb8, Abhd11, Acadsb, Acbd4, Acoxl, Acsm1, Adam22, Adam23, Adam5, Adamts13, Adamts8, Adamtsl1, Adap2, Adgrb1, Adgrb2, Adgrg2, Adgrl3, Adprhl1, Agap3, Aig1, Aldh5a1, Aldh6a1, Anapc16,
Angpt1, Angptl2, Anks6, Ano2, Anp32a, Ap3m2, Apob, Arfgef3, Arhgap21, Arhgef9, Armc3, Armcx2, Armcx3, Armcx6, Arpin, Asap2, Atad2, Atf7ip, Atmin, Atp2a3, Atp2b4, Atp6v0d1, Atr, Auts2, Axin2,
B3gnt9, Bahd1, Baiap2l1, Bbs2, Bcor, Bex1, Bfsp1, Bicdl1, Bicdl2, Bicral, Bmp2, Bnc2, Bnip3, Cabp7, Cacna1e, Cacna1g, Cacna2d2, Cacnb2, Calhm1, Caln1, Cand2, Casp9, Cbx1, Cbx5, Ccdc149,
Ccdc170, Ccdc171, Ccdc28b, Ccdc30, Ccdc40, Ccdc85b, Ccl3, Ccr10, Cdc14b, Cdc42ep4, Cdh10, Cdk18, Cdk9, Cfap20dc, Cfap43, Cggbp1, Cgref1, Chaserr, Chd6, Chmp6, Cldn3, Clgn, Clmn, Clstn2, Cmtr1,
Cnga1, Cntn1, Cntnap2, Col4a5, Copg2, Coro2b, Coro6, Cpxm1, Cryl1, Cstf2, Ctso, Cul7, Cul9, Cyb5d2, Cybb, Cyp27a1, Daam2, Dap, Dcaf5, Dcakd, Dcp1b, Dcx, Ddx17, Ddx60, Dera,
Dmd, Dnaaf19, Dnai4, Dnajb13, Dnajc6, Dnase1l1, Dock11, Dock6, Dok1, Dpp10, Dpysl5, Dync2i1, Dynlt2b, Ebf4, Efhc2, Egr4, Eif2a, Elac1, Elp6, Eno2, Epha4, Ephb6, Erap1, Erich2, Esrp1,
Esyt2, Evc, Exoc4, Fahd2a, Fam120c, Fam161b, Fam20a, Fam228b, Fam3b, Fam53c, Fancb, Farp1, Fastk, Fbxl7, Fbxo24, Fbxo41, Fbxw4, Fbxw8, Fcrl5, Fez1, Fez2, Fgf11, Fignl2, Filip1, Fktn,
Flt1, Fndc10l, Fndc11, Foxo1, Fuca1, Fut8, Gadd45g, Gak, Galnt9, Gas1, Gcc2, Gdf11, Gimap4, Glp1r, Gnai1, Gnao1, Gnas, Gnptab, Golgb1, Gorasp1, Gpr137c, Gpr162, Gpr19, Grik5, Grm8,
Gsap, Guca1a, Gzf1, H2ac13, H2aj, Hagh, Hdac10, Hdhd2, Heph, Hmga2, Hnrnpu, Hoxc8, Hp, Hpca, Hps1, Hsd17b14, Htatsf1, Htr1d, Ifih1, Igfbp4, Igsf1, Igsf11, Il17c, Il36a, Inhbb,
Ints6l, Invs, Ip6k2, Iqsec3, Itgb1bp1, Itpkb, Itsn1, Jakmip2, Jmjd7, Kat14, Kcnh5, Kcnk12, Khdrbs2, Kif12, Kif24, Kif26b, Kiz, Klhdc9, Klhl41, Klhl5, Klk11, Klk1b3, Kmt5c, Kntc1, Kpna1,
Krcc1, Krtap3-1, Krtap3-2, Krtap9-21, L3mbtl1, L3mbtl4, Lama1, Lamb1, Ldb2, Leap2, Lgr4, Lhb, Lhfpl3, Lhpp, Lig4, Lin7a, Lingo2, Lingo3, Lmbr1, Lrfn1, Lrrc14, Lrrc24, Lrrc4b, Lrrc4c, Lrrc66,
Lrrc75b, Lrrn2, Lsamp, Lsm8, Lyg1, Lzts1, Macroh2a2, Map3k15, Map3k8, Map3k9, Map7, Map7d3, Mapk4, Mb, Mef2d, Megf8, Mgat4c, Miat, Mllt6, Mospd2, Mrc2, Mroh7, Msi2, Msrb2, Mta1,
Mthfs, Mtmr1, Mxra7, Myb, Myh7b, Myo15b, Myom2, Mzb1, Naaa, Nat1, Neil1, Nek9, Neurog1, Nf1, Nf2, Nfasc, Nfatc4, Nipsnap1, Nlgn2, Nlrx1, Nmrk1, Nova2, Nptx1, Nr1i2, Nr4a2,
Nrep, Nt5m, Ntng2, Opcml, Ormdl1, Otx2, P2rx4, P3h3, P4htm, Paqr8, Patl2, Pbx1, Pcbp3, Pcdh1, Pcdh11x, Pcdh18, Pcdhb15, Pcdhb18, Pcdhb4, Pclo, Pcp4, Pdia2, Pdk1, Peak1, Penk,
Pex11g, Pex13, Phldb3, Phykpl, Pigq, Pimreg, Pitpnm3, Pla2g2c, Pla2g4b, Pla2g7, Plcl2, Plekha1, Plxna3, Pms2, Pnkd, Pnpla8, Pogz, Poli, Popdc2, Ppat, Ppip5k1, Ppm1n, Ppp1r1a, Ppp1r21, Ppp3ca,
Praf2, Prdm14, Prex2, Prickle1, Prickle4, Prkcb, Prox1, Prrt3, Pskh1, Ptch1, Ptk2b, Ptp4a3, Ptpn18, Pxylp1, Pygo2, R3hdm2, Rab12, Rai2, Rasgef1b, Rbl2, Rcan2, Rgl3, Rhbdl3, Rhpn1, Riiad1,
Rnf112, Rnf141, Rnf213, Rnpepl1, Robo1, Rora, Rspo4, Rtkn2, Rtn1, Rtn4rl1, Rusf1, Rwdd2b, Samd13, Samd3, Samhd1, Sap18, Sap30, Sat1, Saxo6, Scaf4, Scaper, Scmh1, Scn4b, Scn8a, Sdc3,
Sdccag8, Sdhaf4, Sec31b, Selenop, Sema3d, Sema5a, Sema5b, Serinc2, Setbp1, Sfrp2, Sgsm1, Sh3kbp1, Shc2, Shisa3, Shld1, Slc12a7, Slc24a4, Slc25a15, Slc25a23, Slc25a40, Slc35b3, Slc38a6, Slc39a11, Slc44a1, Smchd1,
Smim14, Smim19, Smim23, Smug1, Snx24, Sobp, Sp2, Spata45, Specc1l, Spin4, Sptbn4, Ssbp2, Ssc4d, St3gal3, St3gal6, St8sia3, Stim2, Sting1, Stk39, Strada, Svopl, Syt3, Sytl4, Tac4, Tbc1d5,
Tbc1d9b, Tbx2, Terf1, Tesc, Tfdp1, Tfdp2, Tfeb, Tff3, Thap2, Tle4, Tm7sf2, Tmem116, Tmem121b, Tmem163, Tmem175, Tmem213, Tmem235, Tmem86a, Tmlhe, Tmod2, Tmprss2, Tom1l1, Tox3, Tradd, Traf1,
Trappc13, Trappc6a, Trappc9, Trdn, Trim37, Trim38, Triqk, Trmt2b, Tspan10, Tst, Ttbk1, Ttc12, Ttc17, Ttc23, Ttc32, Ttyh1, Ube2e3, Ubox5, Ubxn10, Ulk2, Upf3a, Uros, Ushbp1, Usp49, Utrn,
Vars2, Vps26c, Vps37b, Vps8, Wipf1, Xkr7, Xxylt1, Ypel1, Zbtb4, Zc3h12b, Zc3h12c, Zcchc12, Zdhhc14, Zdhhc24, Zdhhc3, Zfp14, Zfp64, Zic5, Zmat1, Zranb3
